Gene set: Tirabrutinib (hydrochloride)_A-427
Species: Homo sapiens
Database: Harmonizome dataset Tahoe Therapeutics Tahoe 100M Perturbation Atlas
Description: Tirabrutinib (hydrochloride) perturbation in A-427 cell line (Tahoe Therapeutics)
Set type: drug perturbation
Association: gene-drug perturbation associations by differential expression of gene following drug perturbation
Measurement: gene expression by RNA-seq

Increased expression (100):
AREG, HSP90AB1, SLC2A3, EEF2, PABPC1, CCNL1, EIF4A2, CPOX, FXR1, ATP5F1B, BIRC3, YBX1, PLK2, PUM2, KMT2E, NDUFV2, GPBP1, PCBP2, FTH1, LUC7L3, DSCAM, PDK4, HLA-A, ADAM17, PPP2R2A,
PNN, TFG, NCKAP1, BRD2, BIRC2, KDM3A, MATR3, TXNRD1, KIF5B, USP15, ADAM9, PHLDA1, SFTPA2, QKI, RNF145, POTEF, MARCHF6, SPAG9, THOC1, HNRNPU, PTMS, ARHGAP12, GOLGA4, MLLT10, PPP6R3,
ARL5B, UBA6, KDM6A, ARRDC3, UAP1, ECT2, PER1, AKAP9, PRKCI, SETD5, YTHDC1, PNISR, RLF, PRRC2C, CLDND1, RSRC2, AFTPH, SREK1, RBM25, RPS4X, POLR2A, NUP58, PPM1D, CSDE1, MED13L,
EEF1G, CHD1, BRWD1, MLF1, TSC22D2, EDN1, OXR1, ATP2C1, GARS1, MKLN1, EIF1, P4HA1, DYRK1A, ATP6V1A, PRPF8, GABARAPL1, WDR43, TAF1D, PSMD2, RPL3, PHC3, EIF2A, RICTOR, COG5, NAMPT

Decreased expression (100):
SEMA3A, NLGN1, VIM, GAPDH, SCD, PDE4D, PCDH7, ROBO2, TMSB10, HMGA2, ACTG1, SMURF2, CUBN, ZNF804A, TAS2R14, EHBP1, DPYD, ANKRD12, ERC1, PITPNC1, MMP12, MTAP, TENM3, NHSL1, TPT1,
LRRTM4, NEBL, RASAL2, DLC1, MYL12B, DST, RPL35A, RABGAP1L, AGAP1, RERE, EIF4G3, JMJD1C, CELF2, YAP1, PTMA, CMIP, HSP90B1, CUX1, ALDH1A1, RIMS2, IFIH1, IMMP2L, PDGFC, SERPINB2, LPP,
EXOC4, TPI1, SMYD3, DCBLD2, BCHE, USP34, EDARADD, HSPA5, S100A10, VTI1A, SRGAP1, L3MBTL4, VDAC1, ENO1, MKI67, KCNQ5, UBE2E2, KPNB1, HSP90AA1, ASPH, CCSER1, SEMA3C, MACF1, BRI3BP, RPS27A,
TBC1D5, R3HDM2, TANC2, TFPI, COMMD10, ANKRD28, DOCK1, ADIPOR2, PRDX1, SPATS2, NR5A2, RPS8, RPL38, GNB1, BABAM2, CLDN1, DTNA, TUBA1B, RNF213, ANKRD17, FAF1, MSRB3, IGF2BP3, MYL12A, DIAPH2
